KIT knockdown 96h MCF7
Homo sapiens, Enrichr library L1000 Kinase and GPCR Perturbations

Set type: genes differentially expressed after knockdown, knockout, mutation or overexpression of the named gene
Resource: https://clue.io/

Up-regulated or higher (300):
DHRS12, LPAL2, PSG7, EIF3L, CHRNA10, PTCH2, PKD1L1-AS1, SDK2, OR2B2, MYCNOS, BRSK2, GCNT4, DGCR6L, WNT2B, GRIN1, B3GAT3, MYL6, TAF1C, ADCY10, KCNV2, CPNE6, DENND2A, APC2, RPS16, SPAM1,
KRTAP4-7, NR5A1, RPL34, LOC100507164, RPS6, HOXA6, WSCD2, AFF2, MMP25, THAP3, ASMTL-AS1, PFKFB2, GSTZ1, CASP9, MBOAT7, APOL5, HUNK, RPL7, ST7L, IL25, LOC440792, LUZP4, TP53AIP1, PPIAL4A, NOL12,
TDRD3, PCYT1B, CYP2U1, EEF1B2, SIT1, NRIP2, GRIN2A, LOC100294145, CEACAM21, CSN2, FAIM2, FETUB, TEX11, MAPK8IP2, BFSP2, BMP8A, CACNA1I, RGS12, PIN1P1, IBA57, SPTLC3, AKAP6, CYLC2, PRAMEF12, RCVRN,
SYF2, BEST1, EFNA2, RGS7, TRPV5, ROBO4, LILRB5, CDC42BPA, RPL4, PKNOX1, NPHS1, CAPN11, CRTC1, KIAA1654, XIAP, PEX16, SLC8A2, DDR1-DT, TPT1, PKM, CNOT4, SCN2B, PLEKHG3, CEBPB, MCF2,
RPS28, KRT8, TEX41, PDE6G, CYSLTR2, ATP2B3, RAB40A, EDA2R, PLXNA2, BTBD7, ANKRD53, ASIC3, TUBA8, PNLIPRP1, KRI1, ARHGEF15, HGC6.3, KCNJ5, SFRP5, DMWD, RFX3, NOVA2, ASCL3, MEF2D, CNTLN,
GABRR2, CYLD, S100A13, H2AC15, FUT5, LOC100508797, HES2, MSH3, VPS50, MAP2K6, CLSPN, CHRNA6, SCNN1D, ANKMY1, FRS3, NCR2, CIRSR, HOXA2, IGH, CHRD, GNAO1, TRPC6, CRYGD, KLF12, GRIK5,
FRMD1, PCDH11X, HTR6, GLRA2, ASIC2, CADM3, RPS7, MKRN7P, DST, MGAT3, KHDRBS2, MRTFA, KCNQ1DN, TTC22, BMP10, CDK5R2, FLJ11292, INSIG1, MOGAT2, MIP, ERC2-IT1, LOC100130354, OXT, TSPAN1, IDUA,
IQSEC3, ARHGEF3, RNF17, SCN5A, PRKN, GLI2, SPP1, DNAJC4, HPS1, IGF2-AS, INO80D, HECW1, MZF1, HOXD9, SIRPG, FGF18, KLHL28, TMEM87A, RPL3, CELA2A, SLC4A5, MYL10, CACNG5, POU6F2, MAPK4,
MYF5, CHRNA1, KRTAP1-3, NYX, CSN1S1, CRYBB1, LZTS1, ERGIC3, PDX1, FLJ20712, DIDO1, PRDM9, MASP1, CABP2, TP53TG5, GUCY2F, ST8SIA3, MAG, CEACAM3, THPO, SHCBP1L, CFAP410, EEF1A2, LOC100287483, TAAR5,
BTN2A3P, H1-6, LPAR4, RHO, CACNA1G, VPS53, TACR1, GJD2, GLP1R, SLC24A1, VDAC1, CISD1, KLF17P1, NEURL1, MRE11, PLAAT2, DSG3, SYN3, TRIM48, OPRD1, LMAN2, LOC145678, GRIP2, GRM1, LOC644450,
PLSCR2, SOCS3, SSTR3, PDIA2, REG1CP, OTOF, PDE6A, TAS2R3, FGFR2, HIF3A, GSN-AS1, MAP1LC3C, TMSB4Y, DGCR11, HTR4, MRPL40, PRKCE, OR1F2P, ASB4, HPSE2, TULP1, SUPT5H, KIF25-AS1, TRPC2, PHF24,
NAGLU, HMHB1, HMGB1, NR2E3, MAGEL2, IDH3G, SCN10A, PVT1, SMG7-AS1, FOXL1, LOC57399, DTX3, STEAP1B, LINC00652, IGHV5-78, H3C12, DUX4L8, CACNG2, SHBG, MAP2K7, PLA2G6, CARD14, C3orf36, PHLPP2, FOXP3

Down-regulated or lower (300):
AARS1, ACOX1, ADAM18, ADGB, ADGRV1, AFAP1, AFG2B, AGO2, AKIRIN2-AS1, AKT2, ALDOA, ALX3, ANKRD40, AOC2, AQP7, ARF6, ARHGAP1, ARK2N, ARSB, ARSF, ATF7IP, ATG10, ATP8B3, ATXN8OS, AZGP1P1,
B4GALT2, BCL7C, BUB1, CA5A, CABP5, CAMSAP1, CASP8AP2, CBL, CCDC33, CCDC85C, CCKAR, CCNT2, CDH20, CDK13, CEP85, CEP97, CLASP1, CLOCK, COG7, COL19A1, CRYBA1, CRYBB3, CTSD, CYCS, CYP19A1,
CYP2R1, DCAF17, DIAPH3, DIO3, DKC1, DLGAP1, DNAAF8, DOLPP1, DSPP, DUSP11, E2F2, EDRF1, EIF4G2, EIF5, ELK4, EPB41, ERCC4, EXOC5, EXOC6B, EXOSC2, F2RL3, FASTKD4, FBXO22, FGF16, FKBP15,
FKBP1A, FNDC8, FOXC2, FSHR, FZR1, GABRG3, GALR2, GART, GAS8-AS1, GCFC2, GIPR, GLE1, GNA11, GNPDA1, GP6, GPR12, GPR45, GRM8, GRTP1, GTF3C4, GUF1, GYS1, HAP1, HCG4, HOXB9,
HS3ST3B1, HSPD1, IBTK, ID2B, IFRD2, IL3, INCENP, IPO8, IQCH, IREB2, ITIH4, JMJD6, JPH2, JPT2, KATNA1, KCNJ14, KCNK15, KCTD20, KDM4D, KLHL22, KLHL25, KPNA1, KPNA3, KRT19P2, KRT35,
LAGE3, LARP4B, LATS1, LCOR, LIM2, LIMD1, LMAN1L, LMO1, LMTK2, LOC389906, LOC441601, LOC729164, LOXL3, LRFN3, LRRC20, MAFK, MAP4K5, MAPK14, MAPKAPK2, MBD2, MBTPS2, MEAK7, MEPE, MFAP3, MLX,
MRPL20, MRPS18C, MTNAP1, MTNR1B, MTOR, MUC3A, MYT1, NLRX1, NOS1, NOX3, NPDC1, NPHP1, NPLOC4, NR2C2, NUP188, NUP214, OPN1SW, OR2B6, OR2F2, OR7E24, OTUB2, PAICS, PAPOLB, PAQR5, PBRM1,
PCDHA2, PCDHB1, PCDHGA11, PCNX1, PCNX4, PDHX, PDS5A, PDXDC1, PFN1, PHLDA2, PIAS2, PKD2L2, PLEC, PLOD3, POLDIP3, POLR3F, POU6F1, PPIF, PRDM10, PRKCA, PTBP1, PTPRJ, PUS7L, QSER1, RAB14,
RASA3, RCC1L, RFXAP, RNF141, RNF185, RPIA, RPLP0, RPS14, RPS15A, RPS2P45, RRP9, RTEL1, RUNX2, SCAND2P, SENP7, SH3GL1, SHH, SKA1, SKP2, SLC25A42, SLC30A4, SLC35E1, SLC39A9, SLC4A7, SLC8A1,
SLC9A3, SMAD4, SNX16, SNX29P2, SOX1, SP1, SP140, SPATA1, SPO11, SPR, SRCAP, SRRM1, SSTR1, SSUH2, SSX7, STRN, STRN3, STX17, SYNJ2, TACR3, TADA2A, TAF6L, TBC1D22B, TBL1Y, TGFBR1,
THAP9, TM9SF3, TNFRSF10D, TNPO2, TOR1AIP1, TRAF2, TRAF3, TRIM27, TRIM46, TRPC5, TSSK1B, TUBGCP3, TYRO3, UBC, ULBP1, UPK3A, USH2A, USP21, UTP18, VARS1, VAT1, VENTXP1, WDR62, XCR1, YIF1B,
YY1, ZBTB14, ZBTB6, ZCCHC4, ZKSCAN8, ZMYM4, ZNF154, ZNF221, ZNF234, ZNF408, ZNF442, ZNF460, ZNF471, ZNF473, ZNF480, ZNF614, ZNF710, ZNF770, ZNF771, ZNF81, ZNF814, ZNHIT2, ZNRD2, ZSCAN32, ZSWIM1
